Organism: Homo sapiens
Source: Enrichr library LINCS L1000 Chem Pert
Set type: genes differentially expressed after treatment with a drug or compound
Resource: https://clue.io/

Up-regulated or higher (44):
- ENPP2 (ectonucleotide pyrophosphatase/phosphodiesterase 2)
- PDZK1IP1 (PDZK1 interacting protein 1)
- ZKSCAN1 (zinc finger with KRAB and SCAN domains 1)
- AMFR (autocrine motility factor receptor)
- IFITM1 (interferon induced transmembrane protein 1)
- DLK1 (delta like non-canonical Notch ligand 1)
- CCNG1 (cyclin G1)
- CRYZ (crystallin zeta)
- DNAJB6 (DnaJ heat shock protein family (Hsp40) member B6)
- BEX4 (brain expressed X-linked 4)
- CD55 (CD55 molecule (Cromer blood group))
- CORO1B (coronin 1B)
- GLS (glutaminase)
- MUC4 (mucin 4, cell surface associated)
- HSPA1A (heat shock protein family A (Hsp70) member 1A)
- OBSL1 (obscurin like cytoskeletal adaptor 1)
- ZMYM2 (zinc finger MYM-type containing 2)
- KLK11 (kallikrein related peptidase 11)
- DPP4 (dipeptidyl peptidase 4)
- ALDH1A3 (aldehyde dehydrogenase 1 family member A3)
- MSLN (mesothelin)
- AHSA1 (activator of HSP90 ATPase activity 1)
- SFTPC (surfactant protein C)
- SLC19A2 (solute carrier family 19 member 2)
- MDFIC (MyoD family inhibitor domain containing)
- SLC6A14 (solute carrier family 6 member 14)
- CDK19 (cyclin dependent kinase 19)
- CALCA (calcitonin related polypeptide alpha)
- TRIB2 (tribbles pseudokinase 2)
- SFTPB (surfactant protein B)
- PCMTD2 (protein-L-isoaspartate (D-aspartate) O-methyltransferase domain containing 2)
- SLC34A2 (solute carrier family 34 member 2)
- CFB (complement factor B)
- HSPD1 (heat shock protein family D (Hsp60) member 1)
- TGM2 (transglutaminase 2)
- BAZ2B (bromodomain adjacent to zinc finger domain 2B)
- NBR1 (NBR1 autophagy cargo receptor)
- MOAP1 (modulator of apoptosis 1)
- STAT6 (signal transducer and activator of transcription 6)
- GPATCH8 (G-patch domain containing 8)
- H2AC25 (H2A clustered histone 25)
- XBP1 (X-box binding protein 1)
- SPAG16 (sperm associated antigen 16)
- GRSF1 (G-rich RNA sequence binding factor 1)

Down-regulated or lower (53):
- ACAT2 (acetyl-CoA acetyltransferase 2)
- ACTG2 (actin gamma 2, smooth muscle)
- AQP3 (aquaporin 3 (Gill blood group))
- AREG (amphiregulin)
- BIRC2 (baculoviral IAP repeat containing 2)
- CA12 (carbonic anhydrase 12)
- CA2 (carbonic anhydrase 2)
- CCL2 (C-C motif chemokine ligand 2)
- CCNE2 (cyclin E2)
- CD58 (CD58 molecule)
- CDC6 (cell division cycle 6)
- CDK1 (cyclin dependent kinase 1)
- CDKN1A (cyclin dependent kinase inhibitor 1A)
- CKAP4 (cytoskeleton associated protein 4)
- CLTB (clathrin light chain B)
- CSRP1 (cysteine and glycine rich protein 1)
- CXCL14 (C-X-C motif chemokine ligand 14)
- EIF5A (eukaryotic translation initiation factor 5A)
- FCGBP (Fc gamma binding protein)
- FOS (Fos proto-oncogene, AP-1 transcription factor subunit)
- FOXG1 (forkhead box G1)
- FXYD6 (FXYD domain containing ion transport regulator 6)
- GGH (gamma-glutamyl hydrolase)
- GINS1 (GINS complex subunit 1)
- GPM6A (glycoprotein M6A)
- HOXA10 (homeobox A10)
- ID1 (inhibitor of DNA binding 1)
- ID3 (inhibitor of DNA binding 3)
- IGKC (immunoglobulin kappa constant)
- IGL (immunoglobulin lambda locus)
- IKBKE (inhibitor of nuclear factor kappa B kinase subunit epsilon)
- IL32 (interleukin 32)
- JAG1 (jagged canonical Notch ligand 1)
- KLF4 (KLF transcription factor 4)
- KRT14 (keratin 14)
- KRT15 (keratin 15)
- KRT6B (keratin 6B)
- MIR9-1HG (MIR9-1 host gene)
- MYBL2 (MYB proto-oncogene like 2)
- MYH11 (myosin heavy chain 11)
- MYLK (myosin light chain kinase)
- NQO1 (NAD(P)H quinone dehydrogenase 1)
- OLFM4 (olfactomedin 4)
- PDE2A (phosphodiesterase 2A)
- PLPP3 (phospholipid phosphatase 3)
- POLE2 (DNA polymerase epsilon 2, accessory subunit)
- RRM2 (ribonucleotide reductase regulatory subunit M2)
- SERPINB5 (serpin family B member 5)
- SLC2A5 (solute carrier family 2 member 5)
- SPINK2 (serine peptidase inhibitor Kazal type 2)
- SYNM (synemin)
- TAGLN (transgelin)
- ZFP36L2 (ZFP36 like 2 zinc finger CCCH-type)

Set: LJP006 SKBR3 24H-radicicol-0.04
